Organism: Mus musculus
Source: Enrichr library SysMyo Muscle Gene Sets
Set type: genes differentially expressed in disease samples or models against controls
Resource: http://sys-myo.rhcloud.com/

Up-regulated or higher (300):
Aamdc, Abcc9, Ablim1, Acaa2, Acadl, Acsl1, Actn2, Actn3, Acyp2, Adi1, Adss1, Agl, Agpat3, AI464131, Ak1, Alas1, Amot, Ankrd40, Ap4s1, Apobec2, Arl6ip5, Art1, Art3, Art5, Asl,
Atl2, Atp13a3, Atp1a2, Atp2a1, Atp2a2, Atp5mj, Atp5po, Atp6v1e1, Atraid, Bag1, Bckdha, Bcl6, Bex1, Bhlhe40, Blmh, C1qtnf3, Cab39, Cacna1s, Cacna2d1, Cacng1, Capn3, Casq1, Casq2, Cav3, Ccdc117,
Cdh13, Cfl2, Chchd10, Chi3l1, Chrnd, Chrng, Ckb, Ckm, Ckmt2, Cltb, Cmbl, Copz2, Coq10a, Coq5, Coq9, Cox14, Cox6a2, Cox7a1, Cox8b, Cpeb2, Crat, Cryab, Csrp3, Cst3, Cyb5r1,
Cyb5r3, Cyfip2, Cyp1b1, Cyp51, Cystm1, Dbi, Des, Dhrs7, Dlgap4, Dnajb2, Dnase1l1, Dvl1, Eid1, Emc2, Emp2, Eno3, Ensa, Etfbkmt, Ezh1, F2, Fem1a, Fgf13, Fhl1, Fhod3, Flii,
Fxyd1, Gabrd, Gamt, Gm11964, Gm6444, Gnpat, Golga4, Gpc1, Gyg1, Gys1, H2bc4, Hagh, Herpud1, Hexa, Hibadh, Higd2a, Hmgcs1, Hrc, Hsd17b8, Hspa1a, Hspa1b, Hspb2, Idh3g, Il6st, Inpp5a,
Itga7, Itgb5, Itm2a, Kat2b, Kif1b, Klf5, Klhl24, Kpna1, Lamb2, Ldb3, Lgmn, Limch1, Lmo7, LOC100861722, Loxl1, Lrba, Map1lc3a, Mapk12, Mapkapk2, Mb, Mcee, Mef2c, Mgst3, Mid1ip1, Mllt11,
Mrpl53, Msmo1, Mtres1, Mtss2, Mvp, Mybph, Myf6, Myh1, Myh3, Myh4, Myh8, Myl2, Myl4, Myl6b, Mylpf, Myom1, Myom2, Ndrg2, Ndrg4, Ndufa13, Ndufa5, Ndufa6, Ndufb9, Ndufs1, Ndufv3,
Nfe2l1, Nfix, Nfu1, Nipsnap2, Nkiras1, Nnt, Nrap, Nrbp2, Nrk, Nsdhl, Osbpl1a, Oxct1, Patj, Pcyox1, Pde4dip, Pdha1, Pdhb, Pdlim3, Pfkm, Pgam2, Pgap4, Pgm2, Pitx2, Pkia, Plpp1,
Pltp, Pon2, Prkcq, Prnp, Psen2, Psme4, Ptp4a2, Ptpn13, Pygm, Rab12, Ramp1, Rbm18, Rbm38, Rcan1, Reep1, Reep5, Rhoq, Rmnd5a, Rnpepl1, Rrad, Rtn2, Ryr1, S100a1, S100a13, S1pr1,
Satb1, Scd1, Scd2, Scn1b, Sdha, Sec61a2, Sema3b, Sema3c, Serinc3, Serpinb1a, Sesn1, Sgca, Sgcb, Sgcg, Sh3bgr, Shroom3, Slc12a2, Slc2a4, Slc38a2, Slc60a1, Smarca2, Smpd1, Sntb1, Sod2, Sorbs1,
Spart, Srpk3, Ss18l2, Sspn, Ssx2ip, Stard10, Stmp1, Stom, Strn3, Stx4a, Sucla2, Syngr1, Sypl1, Tbx15, Tcap, Tgfb3, Tgm2, Tmbim1, Tmem123, Tmem38b, Tmem62, Tmem9b, Tnnc1, Tnnc2, Tnni2,
Tnnt2, Tnnt3, Tpd52l1, Tprg1l, Trim13, Trp53inp2, Tspan13, Tspan3, Tspan7, Twf2, Ubac1, Ube2b, Ubl4a, Ubr3, Usp2, Vamp5, Wbp1l, Wfs1, Wsb2, Ybx3, Ypel3, Zap70, Zdhhc14, Zeb1, Zfp106

Set: MGS279 Murine prim myotube d4 diff v d0 diff GSE10424
Study: GSE10424
